PLEKHA1
Homo sapiens, CM4AI KOLF21J CRISPRi Gene Perturbation Atlas, Harmonizome

Up-regulated genes (219):
NT5C1B RRAD CEBPE ARX DAZAP2 FOXC1 FAM240C SPDYE6 KCNC2 CNTN6 FNDC1 RHOC CD1C SYNJ2BP GALNT15 GYPB TMEM213 GP5 CDK4 CLEC5A SPRR1B OR52K1 ERICH5 SOAT2 PLPP4
SH3GL3 COXFA4L3 LRRC53 AKR7L SERTAD3 CLEC20A CYP2C9 MEPE C4BPB CFHR3 TJAP1 IZUMO4 HEATR9 AIRIM GOLGA8K IL9R TNFRSF12A CIB4 CABP5 HTD2 ADGRF1 NOTCH2NLB TMEM52B ZNF740 FLII
SSTR1 NPIPA7 CNR1 CD5 FABP2 DDX31 DRICH1 IL5 TGM4 FABP5 CFAP97D2 APOC4 ST8SIA1 THBD KLK12 TREML1 GDAP1L1 CCDC62 MAPKAPK2 OR52P1 SPATA18 SIRT7 PDE11A MINAR2 SNX1
BMP3 EIF4A2 PHGR1 CPA2 SLC22A16 GPX1 OR4N2 APOA5 P2RX6 CEACAM6 NRGN MS4A18 CLEC1A CAPSL TLR8 BARHL2 MPPE1 HHATL CDC42EP3 TXNRD1 CASP2 CD300E SAE1 AMPD1 C9
RSPO3 C4BPA PTH PLVAP OLAH MAGEA6 NR2F2 XAF1 GBP4 ZFP14 FAM25G DYNC1LI1 OR5H2 CSNK1A1L MROH2A MAGEF1 PSMD13 DIO3 FDFT1 TCHHL1 TAS2R46 NPIPA8 DCDC2C CBARP C1orf105
MAGEB1 NPPB G6PC1 DAO NUTM2B RNF207 C7orf57 ARSF COPS8 CLEC4M ARMS2 MR1 SLFN11 ALDH3B2 ATOH7 GEMIN5 FBXO40 TKT CXorf58 CD34 USP49 ENOX1 KLRK1 LCN9 GOLGA6A
BPIFB1 PRB1 NBPF20 OR7G2 GPR68 SCNN1B DECR1 GLUD2 TNNI2 ERAP2 CLCA1 ARHGEF40 KCNJ1 SLC6A4 ZCCHC18 GPR158 TBC1D10C BBOF1 PKD1L2 UBR3 ADAD2 DCN SOWAHB ZNF726 PRODH2
MLC1 EDN3 ISLR SLC34A3 ELAVL4 SERINC4 PSMC4 CLEC1B SLURP2 ELFN2 RERGL SLC32A1 BICDL1 KCNG2 SCN3A GARIN6 CLDN2 CCDC116 OR1R1 INSRR TMEM92 ICAM2 PRM1 FGF7 MAPK1IP1L
TRPV6 SMIM47 RHEX OAS2 PNOC HUS1B SH2D1B MAGED4 PRG3 AQP9 LYZL1 DEF6 NPTXR RAPGEF1 CEP295NL RAB7B MAB21L2 SPACA1 PTP4A1
